Silenced gene: TRIM66
Species: Homo sapiens
Database: CM4AI KOLF21J CRISPRi Gene Perturbation Atlas, Harmonizome

Up-regulated genes (114):
- RPL29 (ribosomal protein L29)
- FRMD4B (FERM domain containing 4B)
- SLC27A5 (solute carrier family 27 member 5)
- ALDH2 (aldehyde dehydrogenase 2 family member)
- PRSS48 (serine protease 48)
- VAMP4 (vesicle associated membrane protein 4)
- SHC3 (SHC adaptor protein 3)
- NME4 (NME/NM23 nucleoside diphosphate kinase 4)
- BCLAF3 (BCLAF1 and THRAP3 family member 3)
- PDCL3 (phosducin like 3)
- BCL9L (BCL9 like)
- SAP30BP (SAP30 binding protein)
- NFKBIZ (NFKB inhibitor zeta)
- FKBP10 (FKBP prolyl isomerase 10)
- DDIT4 (DNA damage inducible transcript 4)
- ZNF426 (zinc finger protein 426)
- NFKBIB (NFKB inhibitor beta)
- C6orf120 (chromosome 6 open reading frame 120)
- POLR1F (RNA polymerase I subunit F)
- HS6ST1 (heparan sulfate 6-O-sulfotransferase 1)
- GRIPAP1 (GRIP1 associated protein 1)
- ZHX2 (zinc fingers and homeoboxes 2)
- PARD3B (par-3 family cell polarity regulator beta)
- ZNF829 (zinc finger protein 829)
- DMXL2 (Dmx like 2)
- TAGLN2 (transgelin 2)
- CPAMD8 (C3 and PZP like alpha-2-macroglobulin domain containing 8)
- ASCC1 (activating signal cointegrator 1 complex subunit 1)
- PNP (purine nucleoside phosphorylase)
- PSMD5 (proteasome 26S subunit, non-ATPase 5)
- CHAC1 (ChaC glutathione specific gamma-glutamylcyclotransferase 1)
- ZNF358 (zinc finger protein 358)
- SFMBT1 (Scm like with four mbt domains 1)
- CAB39 (calcium binding protein 39)
- PDZD11 (PDZ domain containing 11)
- DAZAP1 (DAZ associated protein 1)
- TIMP3 (TIMP metallopeptidase inhibitor 3)
- PFKL (phosphofructokinase, liver type)
- CDH3 (cadherin 3)
- HDGFL3 (HDGF like 3)
- DRAXIN (dorsal inhibitory axon guidance protein)
- SLC37A1 (solute carrier family 37 member 1)
- RPS2 (ribosomal protein S2)
- MCRS1 (microspherule protein 1)
- DHPS (deoxyhypusine synthase)
- FANCA (FA complementation group A)
- SLC25A25 (solute carrier family 25 member 25)
- SLC19A2 (solute carrier family 19 member 2)
- LRRC58 (leucine rich repeat containing 58)
- POLR1C (RNA polymerase I and III subunit C)
- TMEM237 (transmembrane protein 237)
- ROR2 (ROR family WNT receptor 2)
- RPL7 (ribosomal protein L7)
- SYK (spleen associated tyrosine kinase)
- DPH2 (diphthamide biosynthesis 2)
- TMED4 (transmembrane p24 trafficking protein 4)
- CYBC1 (cytochrome b-245 chaperone 1)
- DUS1L (dihydrouridine synthase 1 like)
- NADK2 (NAD kinase 2, mitochondrial)
- SUPT3H (SPT3 homolog, SAGA and STAGA complex component)
- DPYSL5 (dihydropyrimidinase like 5)
- NCS1 (neuronal calcium sensor 1)
- SLC2A4RG (SLC2A4 regulator)
- SNRPG (small nuclear ribonucleoprotein polypeptide G)
- WDR76 (WD repeat domain 76)
- SLC1A5 (solute carrier family 1 member 5)
- BCL9 (BCL9 transcription coactivator)
- HSPG2 (heparan sulfate proteoglycan 2)
- PSAT1 (phosphoserine aminotransferase 1)
- CRISPLD1 (cysteine rich secretory protein LCCL domain containing 1)
- RAB18 (RAB18, member RAS oncogene family)
- TSHZ3 (teashirt zinc finger homeobox 3)
- ZNF318 (zinc finger protein 318)
- PCYT1A (phosphate cytidylyltransferase 1A, choline)
- ZNF334 (zinc finger protein 334)
- RAB6B (RAB6B, member RAS oncogene family)
- ARF4 (ARF GTPase 4)
- ZNF232 (zinc finger protein 232)
- SLC30A8 (solute carrier family 30 member 8)
- TMEM179B (transmembrane protein 179B)
- RPL35A (ribosomal protein L35a)
- SPTSSA (serine palmitoyltransferase small subunit A)
- APH1A (aph-1A gamma-secretase subunit)
- ZNF559 (zinc finger protein 559)
- ANLN (anillin, actin binding protein)
- TRIM44 (TRIM family member 44)
- MEF2A (myocyte enhancer factor 2A)
- PBX2 (PBX homeobox 2)
- GRB14 (growth factor receptor bound protein 14)
- MAP2K2 (mitogen-activated protein kinase kinase 2)
- INTS2 (integrator complex subunit 2)
- PPP1R7 (protein phosphatase 1 regulatory subunit 7)
- SYTL1 (synaptotagmin like 1)
- AK1 (adenylate kinase 1)
- SEC61A1 (SEC61 translocon subunit alpha 1)
- NANS (N-acetylneuraminate synthase)
- CAMK2G (calcium/calmodulin dependent protein kinase II gamma)
- TAP2 (transporter 2, ATP binding cassette subfamily B member)
- ARHGEF26 (Rho guanine nucleotide exchange factor 26)
- CRKL (CRK like proto-oncogene, adaptor protein)
- GTF3C3 (general transcription factor IIIC subunit 3)
- H2BC7 (H2B clustered histone 7)
- HNRNPK (heterogeneous nuclear ribonucleoprotein K)
- RTF2 (replication termination factor 2)
- LSR (lipolysis stimulated lipoprotein receptor)
- GMEB1 (glucocorticoid modulatory element binding protein 1)
- ZFPM1 (zinc finger protein, FOG family member 1)
- UBA6 (ubiquitin like modifier activating enzyme 6)
- EIF2S1 (eukaryotic translation initiation factor 2 subunit alpha)
- RPS9 (ribosomal protein S9)
- SCAF4 (SR-related CTD associated factor 4)
- VPS33B (VPS33B late endosome and lysosome associated)
- SYT6 (synaptotagmin 6)
- DCAF10 (DDB1 and CUL4 associated factor 10)
